Organism: Homo sapiens
Source: Enrichr library L1000 Kinase and GPCR Perturbations
Set type: genes differentially expressed after knockdown, knockout, mutation or overexpression of the named gene
Resource: https://clue.io/

Up-regulated or higher (300):
GRIA1, ZNF75D, PFN1, GP5, PARP11, CACNA1G, AVPR1A, OTUD4, SMG7-AS1, SPAM1, OTOF, WNT1, LOC100130354, SIGLEC8, PDHA2, CDK13, BMP7, DPF3, KRT35, FASTKD4, OR7C1, GNAO1, CFAP46, CDH20, PDCD11,
ADRA1A, MED14, RXFP3, ABHD8, CALM2, CREBBP, FGF3, PBOV1, SYNRG, TAS2R7, SLC18A3, GABRA6, DHX9, MMP26, CTDP1, NCR1, CTAGE11P, NPAS3, SHCBP1L, ANKRD26, ACTL7A, PLCB1, TAS2R9, MLNR, GRIN2D,
ZNF484, GPR162, ATP1B4, DRG2, SPIN2A, SPATA6L, PAPOLB, DLGAP1, CYLC1, HES2, TRGV5, TSKS, FLJ20712, HCRT, SLC2A4, CADPS, AGAP2, ASB4, NPVF, R3HCC1L, DUSP21, RBBP9, AVP, WSCD2, NDUFAF7,
GP6, NR5A1, HTT, DELEC1, OR7A17, RAVER2, PCDHA5, NIPAL3, ALK, TRMT9B, FAM90A1, MRPL41, RASSF8, PDE6A, POMT1, NF1, CA8, PTH, ZNF148, KIF25-AS1, LGALS13, GOSR1, ELF4, GPATCH4, KIRREL1,
TRMT44, BRAP, PAPOLG, CC2D1A, NUDT7, POFUT2, DOT1L, CFAP410, PCDH11X, PRDM9, GPR39, NDUFAF5, HERC2P3, PTPRJ, PPIAL4A, SEC31B, GPR107, CNNM1, AKIRIN2-AS1, GFM1, C1QL1, LINC00837, PPP4R4, GART, DPP6,
GPR4, NSUN7, BMP8B, TMEM151B, TIGD6, ASIC3, ZNF41, GPR68, FGF12, JAK3, KIAA0319, HSF2BP, ZNF549, OR3A2, FAM204A, CCDC33, PURG, GPR135, SLC7A5, PDZD7, SOX30, SMIM2, ASIC4, NKX2-5, ASIC2,
ZIC4, TAS2R13, MRM1, CDKL5, RND2, CYP2A7, KIT, GUCY2D, LCN1, ZC4H2, C2orf42, PGK2, KMT2D, RPL23, PRKAG2, ADAM3A, BMP8A, GRIK3, DDX4, GRIK4, GBF1, JPH2, PHLPP2, IL2, SMG9,
TMC7, AANAT, PDE6B, SP3P, CASS4, IMPG1, DNAJC28, CHERP, LATS1, ARSD, ZNF335, PAOX, SRD5A2, IL9R, PPP1R3A, SLC20A2, FAABTP, GHSR, HUWE1, CCR6, KLRC4, TBL1Y, PIGO, TRIP11, HCRTR1,
CATR1, CHIA, WAPL, MCF2, TRPC7, CYP26A1, ANKRD36BP2, HLCS, PYGO1, TNP2, SLC9A7, PPP1R2C, FUBP1, DGKE, FAM182B, OSGIN2, RBMY2FP, EXOC6B, E2F2, MOS, GPR75, IFNA8, TTTY2, TMPRSS15, CCIN,
TAF1, DCAF4, HIF1AN, TULP2, FAM186A, CYLC2, CCT6B, SYMPK, COL19A1, SLC6A5, ZNF154, SLC9A5, ATXN7L1, KDM8, OR2J2, PACC1, RBMXL2, PCDHA3, ERC2-IT1, CHRNA4, SLC9A8, SSX7, PPARA, SLC25A42, LILRP2,
ZNF208, UBQLN3, HCFC1, SARDH, ZNF550, LOC100131298, FCGR1A, ARSB, BMP10, FAM13C, OCM2, GK2, RERE, STAMBPL1, LOC100507284, ASIP, LRTM1, LY6G6E, LETM1, PKDREJ, PVR, EMC1, EEF1G, MOCS3, APC,
FOXB1, BTG4, LOC400084, PPP1R37, SLIT1, RRP1, FOXO4, ATXN3L, TRPM1, GUCY2C, SCAMP1, CRACDL, LINC00474, FBXO22, ID2B, TIMM50, MC3R, NAGLU, KIR2DS4, RPS6, MTNR1B, ZNF343, DRD3, GAS8-AS1, CRYBB1

Down-regulated or lower (300):
CCDC40, PLCH2, IFNA6, KCNIP2, ITPK1, KLHL1, KCNA4, SLC6A11, RPL35A, PROP1, CRYGC, TCL1B, CRYBA4, ZC3H7B, CEP131, RBP4, TYMP, KCNK7, CHAF1B, SLC26A1, RXRB, MAPK8IP3, MAPK8IP1, SH2B1, CACTIN,
SH3GLB2, RHBDD3, HTR5A, SAP30L, KCTD3, PPP2R5D, NDST2, ARR3, INKA2, HIRIP3, THAP7, TOLLIP, RNF5, SNTB2, SAP30, DGCR2, CD68, GRTP1, SFI1, S100A13, LZTS1, G6PC2, SLC25A40, A4GALT, KCNB2,
TMCO1, ESS2, TIMELESS, CRYBG2, PLSCR1, METTL25B, KCNV1, EYA3, LOC79999, BCL2, CHAF1A, AUNIP, OBSCN, NCLN, CDT1, AVPR2, NEUROD6, PARP3, RNF39, CD5L, PTK6, RNLS, MUC8, TOP3A, ABI2,
LILRA1, CAPN5, C1orf159, SHANK2, GOLGA1, CDC25C, RPL7A, IQCB1, RPH3A, ZNF280A, AOC2, ENOX1, GFER, ATG10, AMBN, TAF1C, RENBP, NOL12, OR7C2, TAFAZZIN, ABCG4, PRY, ALX3, RHOT2, POU6F1,
SNAI1, TNP1, FOXN3-AS2, PRSS53, NFKBIB, F12, LINC01565, BMP3, UNC5B, FBXO42, KLHL22, ZSCAN2, TBCA, GPT, RAB40C, ERI2, PPIL2, HCG26, ANXA2P1, APAF1, MMP17, SLC25A22, FAM13A, PDE6D, C1orf35,
RNF208, FKBPL, NAA80, PCDHB12, ITGAM, ATP6V1F, INSRR, EPO, NLRX1, PPFIA2, CLDN9, AKIP1, ZNF37BP, GPR45, LOC100130741, SIGLEC7, EFCAB11, DYRK1A, FANCA, MED20, DUX1, PHF2, NAGA, PICK1, VPS45,
TGFBI, AGFG2, KLF8, CYP2A7P1, WNT8B, PCYT1B, RPL10, RGS14, ADGRB1, TRIM14, CAT, CENPT, UCP3, GRIP2, ADGRE3, SH3GL1, ARNT, PRKCG, SSTR5, DLGAP2, KRT3, VILL, RTEL1, DHRS7, APBA3,
AOC4P, THAP3, RAD54L, ARHGEF15, TJAP1, BEST1, KIAA1614, IL37, CARM1, PKD2L1, ACTL6A, SIM1, HAB1, LILRA2, CCHCR1, TSR3, RAB28, DNAJC4, CDH22, GP1BA, C13ORF41, DKFZP434A062, DLGAP4, SNX27, LILRB3,
NOS1, CYTH3, E4F1, GPSM3, CLBA1, SLC25A14, LOC81691, PLA2G3, SYT12, RGR, FUT5, CRTAP, ZNF174, HDAC5, KLF17P1, DGCR5, H2BC3, MT4, NUBP2, PDE4C, LILRB4, TBXA2R, EIF5, HSPB2, EFR3B,
ESPN, POM121L2, IFT25, ACBD4, IBA57, SIGLEC5, EMX1, FARP2, ANP32CP, GTF2F2, GRIN2C, LOC100506571, ORC6, FOXP3, TROAP, OR12D2, PRKAA2, TEDAR, DSCC1, DNAAF8, MMP25, FRMD8, MED4, CTDSPL, RHO,
EXD3, PSPN, MXD3, POLR3F, RPS15A, HROB, NGB, PTGS2, STUB1, PRKD1, AMBP, SCIN, TBX6, OCLM, NEU2, ZNF394, SPSB3, FGF6, LGI2, ATF6B, FARS2, ADGRF1, COLQ, DVL3, ZNF280B,
RPS10, PLXNB2, PRRX2, APBB3, LILRB5, HFE, LOC729164, NBR2, ATXN8OS, SNX29, ZNF76, RFPL3, GLP1R, CRHR2, IGHG1, IL36RN, CHRNB2, HS2ST1, SCMH1, MTMR8, TREX2, DEF6, TLX1, IGLV6-57, ARSF

Set: FYN knockdown 96h A549
